Gene list: Bestatin_LS 180
Species: Homo sapiens
Database: Harmonizome dataset Tahoe Therapeutics Tahoe 100M Perturbation Atlas
Description: Bestatin perturbation in LS 180 cell line (Tahoe Therapeutics)
Set type: drug perturbation
Association: gene-drug perturbation associations by differential expression of gene following drug perturbation
Measurement: gene expression by RNA-seq

Increased expression (100):
- KRT18 (keratin 18)
- PTMA (prothymosin alpha)
- HSP90AB1 (heat shock protein 90 alpha family class B member 1)
- EREG (epiregulin)
- LDHA (lactate dehydrogenase A)
- NDRG1 (N-myc downstream regulated 1)
- MDM2 (MDM2 proto-oncogene)
- MUC6 (mucin 6, oligomeric mucus/gel-forming (gene/pseudogene))
- PABPC1 (poly(A) binding protein cytoplasmic 1)
- FAM13A (family with sequence similarity 13 member A)
- RBPJ (recombination signal binding protein for immunoglobulin kappa J region)
- FLNB (filamin B)
- HSPD1 (heat shock protein family D (Hsp60) member 1)
- PPP2R2A (protein phosphatase 2 regulatory subunit Balpha)
- TNFRSF10B (TNF receptor superfamily member 10b)
- RREB1 (ras responsive element binding protein 1)
- TXNIP (thioredoxin interacting protein)
- WAC (WW domain containing adaptor with coiled-coil)
- RNF145 (ring finger protein 145)
- HSPA9 (heat shock protein family A (Hsp70) member 9)
- KMT2E (lysine methyltransferase 2E (inactive))
- NUP58 (nucleoporin 58)
- ERRFI1 (ERBB receptor feedback inhibitor 1)
- CTNNB1 (catenin beta 1)
- EZR (ezrin)
- EHF (ETS homologous factor)
- DDIT4 (DNA damage inducible transcript 4)
- ANXA2 (annexin A2)
- GPBP1 (GC-rich promoter binding protein 1)
- P4HA1 (prolyl 4-hydroxylase subunit alpha 1)
- CCNL1 (cyclin L1)
- GOLGA4 (golgin A4)
- DSCAM (DS cell adhesion molecule)
- ATP1B1 (ATPase Na+/K+ transporting subunit beta 1)
- ENO1 (enolase 1)
- ITPRID2 (ITPR interacting domain containing 2)
- MORF4L2 (mortality factor 4 like 2)
- RPS2 (ribosomal protein S2)
- KIF5B (kinesin family member 5B)
- ZNF292 (zinc finger protein 292)
- DHX15 (DEAH-box helicase 15)
- UBA6 (ubiquitin like modifier activating enzyme 6)
- LRRC1 (leucine rich repeat containing 1)
- IBTK (inhibitor of Bruton tyrosine kinase)
- MLEC (malectin)
- MED13L (mediator complex subunit 13L)
- ANKRD11 (ankyrin repeat domain 11)
- MXI1 (MAX interactor 1, dimerization protein)
- MUC5AC (mucin 5AC, oligomeric mucus/gel-forming)
- WDR45B (WD repeat domain 45B)
- DSPP (dentin sialophosphoprotein)
- NCOR1 (nuclear receptor corepressor 1)
- KDM6A (lysine demethylase 6A)
- RBM39 (RNA binding motif protein 39)
- ADAM17 (ADAM metallopeptidase domain 17)
- TFG (trafficking from ER to golgi regulator)
- ESRP1 (epithelial splicing regulatory protein 1)
- TMSB4X (thymosin beta 4 X-linked)
- FBXW7 (F-box and WD repeat domain containing 7)
- AREG (amphiregulin)
- HSPA8 (heat shock protein family A (Hsp70) member 8)
- NEK7 (NIMA related kinase 7)
- SLC7A11 (solute carrier family 7 member 11)
- RAB6A (RAB6A, member RAS oncogene family)
- TNKS (tankyrase)
- FTH1 (ferritin heavy chain 1)
- YTHDC1 (YTH N6-methyladenosine RNA binding protein C1)
- RLF (RLF zinc finger)
- RPS3 (ribosomal protein S3)
- HELZ (helicase with zinc finger)
- PSMD14 (proteasome 26S subunit, non-ATPase 14)
- NPM1 (nucleophosmin 1)
- ESYT2 (extended synaptotagmin 2)
- FHIP1A (FHF complex subunit HOOK interacting protein 1A)
- PTPRR (protein tyrosine phosphatase receptor type R)
- SEC31A (SEC31 homolog A, COPII component)
- SETD5 (SET domain containing 5)
- EIF3A (eukaryotic translation initiation factor 3 subunit A)
- RPS12 (ribosomal protein S12)
- NACA (nascent polypeptide associated complex subunit alpha)
- ARID4B (AT-rich interaction domain 4B)
- PUM1 (pumilio RNA binding family member 1)
- MARK3 (microtubule affinity regulating kinase 3)
- GARS1 (glycyl-tRNA synthetase 1)
- WDR43 (WD repeat domain 43)
- COPA (coat protein complex I subunit alpha)
- BCLAF1 (BCL2 associated transcription factor 1)
- PCBP2 (poly(rC) binding protein 2)
- SPAG9 (sperm associated antigen 9)
- ZMYM2 (zinc finger MYM-type containing 2)
- PLAUR (plasminogen activator, urokinase receptor)
- MXD1 (MAX dimerization protein 1)
- TM9SF2 (transmembrane 9 superfamily member 2)
- UBE2D3 (ubiquitin conjugating enzyme E2 D3)
- FOSL1 (FOS like 1, AP-1 transcription factor subunit)
- SET (SET nuclear proto-oncogene)
- RAB1A (RAB1A, member RAS oncogene family)
- BHLHE40 (basic helix-loop-helix family member e40)
- STT3B (STT3 oligosaccharyltransferase complex catalytic subunit B)
- TRA2A (transformer 2 alpha homolog)

Decreased expression (100):
- GAPDH (glyceraldehyde-3-phosphate dehydrogenase)
- HSP90B1 (heat shock protein 90 beta family member 1)
- TMSB10 (thymosin beta 10)
- GMDS (GDP-mannose 4,6-dehydratase)
- CD55 (CD55 molecule (Cromer blood group))
- LOC112694756 (uncharaterized LOC112694756)
- NALF1 (NALCN channel auxiliary factor 1)
- RPS19 (ribosomal protein S19)
- PTPRK (protein tyrosine phosphatase receptor type K)
- RPLP1 (ribosomal protein lateral stalk subunit P1)
- SMYD3 (SET and MYND domain containing 3)
- AGAP1 (ArfGAP with GTPase domain, ankyrin repeat and PH domain 1)
- CADPS (calcium dependent secretion activator)
- MT2A (metallothionein 2A)
- PDE4D (phosphodiesterase 4D)
- SLC12A2 (solute carrier family 12 member 2)
- FOXP1 (forkhead box P1)
- NPSR1 (neuropeptide S receptor 1)
- EXT1 (exostosin glycosyltransferase 1)
- GRIN2B (glutamate ionotropic receptor NMDA type subunit 2B)
- ATXN1 (ataxin 1)
- ZBTB20 (zinc finger and BTB domain containing 20)
- PARD3B (par-3 family cell polarity regulator beta)
- CCSER1 (coiled-coil serine rich protein 1)
- KDM4C (lysine demethylase 4C)
- IMMP2L (inner mitochondrial membrane peptidase subunit 2)
- MT1X (metallothionein 1X)
- ALCAM (activated leukocyte cell adhesion molecule)
- NAALADL2 (N-acetylated alpha-linked acidic dipeptidase like 2)
- MAML3 (mastermind like transcriptional coactivator 3)
- RPL34 (ribosomal protein L34)
- SAMD5 (sterile alpha motif domain containing 5)
- ONECUT3 (one cut homeobox 3)
- ASPH (aspartate beta-hydroxylase)
- RPL35A (ribosomal protein L35a)
- POF1B (POF1B actin binding protein)
- RPS21 (ribosomal protein S21)
- FHIT (fragile histidine triad diadenosine triphosphatase)
- SLC35F3 (solute carrier family 35 member F3)
- AHNAK (AHNAK nucleoprotein)
- CEMIP (cell migration inducing hyaluronidase 1)
- ZSWIM6 (zinc finger SWIM-type containing 6)
- FTL (ferritin light chain)
- BACE2 (beta-secretase 2)
- RPL19 (ribosomal protein L19)
- RPL32 (ribosomal protein L32)
- RPL12 (ribosomal protein L12)
- MYO1E (myosin IE)
- H1-0 (H1.0 linker histone)
- HERC4 (HECT and RLD domain containing E3 ubiquitin protein ligase 4)
- RPL36 (ribosomal protein L36)
- MECOM (MDS1 and EVI1 complex locus)
- RRBP1 (ribosome binding protein 1)
- NFIA (nuclear factor I A)
- MT1E (metallothionein 1E)
- EGFR (epidermal growth factor receptor)
- N4BP2L2 (NEDD4 binding protein 2 like 2)
- PSD3 (pleckstrin and Sec7 domain containing 3)
- CADPS2 (calcium dependent secretion activator 2)
- RPLP2 (ribosomal protein lateral stalk subunit P2)
- FAF1 (Fas associated factor 1)
- BCKDHB (branched chain keto acid dehydrogenase E1 subunit beta)
- PTPRG (protein tyrosine phosphatase receptor type G)
- ASH1L (ASH1 like histone lysine methyltransferase)
- ANK3 (ankyrin 3)
- GREB1L (GREB1 like retinoic acid receptor coactivator)
- PPP3CA (protein phosphatase 3 catalytic subunit alpha)
- FAT1 (FAT atypical cadherin 1)
- SLC5A3 (solute carrier family 5 member 3)
- RAD51B (RAD51 paralog B)
- RPLP0 (ribosomal protein lateral stalk subunit P0)
- CALM3 (calmodulin 3)
- CALM1 (calmodulin 1)
- ANTXR2 (ANTXR cell adhesion molecule 2)
- S100A14 (S100 calcium binding protein A14)
- VCL (vinculin)
- PATJ (PATJ crumbs cell polarity complex component)
- TMTC2 (transmembrane O-mannosyltransferase targeting cadherins 2)
- CD44 (CD44 molecule (IN blood group))
- GULP1 (GULP PTB domain containing engulfment adaptor 1)
- ACTN4 (actinin alpha 4)
- SIPA1L1 (signal induced proliferation associated 1 like 1)
- PTPRB (protein tyrosine phosphatase receptor type B)
- NAB1 (NGFI-A binding protein 1)
- ACTG1 (actin gamma 1)
- MGST1 (microsomal glutathione S-transferase 1)
- WNK1 (WNK lysine deficient protein kinase 1)
- SLCO1B3-SLCO1B7 (SLCO1B3-SLCO1B7 readthrough)
- SAMD4A (sterile alpha motif domain containing 4A)
- FBXL17 (F-box and leucine rich repeat protein 17)
- PTEN (phosphatase and tensin homolog)
- RPL28 (ribosomal protein L28)
- KANK1 (KN motif and ankyrin repeat domains 1)
- PALLD (palladin, cytoskeletal associated protein)
- TRAPPC9 (trafficking protein particle complex subunit 9)
- SAMD12 (sterile alpha motif domain containing 12)
- ST3GAL1 (ST3 beta-galactoside alpha-2,3-sialyltransferase 1)
- SNTB1 (syntrophin beta 1)
- IRF2BP2 (interferon regulatory factor 2 binding protein 2)
- PLCB1 (phospholipase C beta 1)
